LJP007 A375 24H-tanespimycin-10
Homo sapiens, Enrichr library LINCS L1000 Chem Pert

Set type: genes differentially expressed after treatment with a drug or compound
Resource: https://clue.io/

Up-regulated or higher (90):
PEG3, KRT19, RAB11FIP1, STAR, GALNT12, TNS1, DCN, PBXIP1, CITED2, P3H2, PTN, ZMAT3, PHF21A, PCBD1, ODC1, LTBP1, CDK7, FDXR, CNN1, CYFIP2, R3HDM2, SULF1, FBLN1, PLXNB2, CCNG1,
GM2A, FXR1, MAOA, NRCAM, PTP4A1, PHKB, SELENOP, JUND, CXCL13, FOSL2, DDB2, COL4A5, C2CD2, EFEMP1, PLCB4, DDX3Y, HSPB8, PDIA3, CCND2, PTGIS, MDM2, RGS2, NEFH, BBX, PDGFA,
BASP1, KAZN, TRIM22, GLUL, CARMIL1, SH3YL1, TP53, MXI1, RPS27L, OSBPL9, CELF2, TBC1D9B, SULT1A1, GPR183, HSPA1A, SIDT2, MAN2A1, ACKR3, DDAH1, ACTA2, PLAGL1, MEIS1, RPS4Y1, CCNG2, NXN,
RCN1, MSMB, SESN1, NUPR1, ASS1, HSPB1, HSPD1, PDLIM5, PBX3, ACP3, KDM5D, CDKN1A, SNHG32, LANCL1, CBLB

Down-regulated or lower (102):
ACOX2 ACTN1 ADM ALDH1A3 ANXA1 ARHGEF2 ASPH AZGP1 BCAR3 CBFB CCNA2 CCND1 CCNE2 CCNF CD24 CD36 CD9 CDCA4 CLMN COL6A1 CXCL8 CYP1B1 DCBLD2 DCK DNAJC22
DOCK4 DONSON DTL DUSP4 DUSP6 EDNRB EFNB2 EGR3 EIF1AX ELK3 EMP1 ENO2 EREG FABP5 FABP7 FEN1 FOSL1 FXYD5 GGH GLRX GNG11 GSAP HMGA1 HOXB7 IER2
IER3 IL13RA2 ITGA6 KLF10 LAMB1 LIF LPL LTF MAL MEGF9 MELK MMD MOK NETO2 NQO1 NRGN NRN1 NRP1 PARP2 PCK1 PHLDA1 PHLDA2 PKM PLAU POLE2
POPDC3 PPARG PRSS3 PTPN12 RRM2 S100A7 SCGB2A2 SCML1 SERPINE2 SLC16A3 SLC20A1 SNAI2 SPRY2 SPRY4 SRPX SUV39H1 TCTN1 TFAP2B TGFBI TGFBR2 TLR4 TM4SF1 TNC TNFRSF12A USP1
WSB2 WWTR1
